Organism: Homo sapiens
Source: Harmonizome dataset NIBR DRUG-seq U2OS MoA Box Gene Expression Profiles
Set type: drug perturbation
Association: gene-drug perturbation associations by differential expression of gene following drug perturbation
Measurement: gene expression by RNA-seq

Increased expression (11):
APRT, RPL11, ELOB, RPL28, TMEM258, LDHB, VIM, MYL6, RPL31, CHMP2A, EIF3H

Decreased expression (3):
HYOU1, PSPC1, ELMOD3

Gene list: BB-62-SZ35_1uM
Dose=1uM, 1-(3,4-dichlorophenyl)-2-[2-imino-3-(2-methylbenzyl)-2,3-dihydro-1H-benzimidazol-1-yl]ethanol targeting CBX7 (Novartis, 2881134)
Link: https://pubchem.ncbi.nlm.nih.gov/compound/2881134
